Gene list: CRCGN012_HEPG2_24H:M24
Species: Homo sapiens
Database: Harmonizome dataset Carcinogenome Chemical Perturbation Carcinogenicity Signatures
Description: pregnenolone 0.66 um perturbation at 24 h in HEPG2 (Carcinogenome)
Set type: small molecule perturbation
Association: gene-small molecule perturbation associations by differential expression of gene following small molecule perturbation
Measurement: gene expression by L1000 assay

Increased expression (32):
- PPARG (peroxisome proliferator activated receptor gamma)
- HOXA10 (homeobox A10)
- PRR15L (proline rich 15 like)
- CCNF (cyclin F)
- LCN2 (lipocalin 2)
- STK10 (serine/threonine kinase 10)
- DHX29 (DExH-box helicase 29)
- AMDHD2 (amidohydrolase domain containing 2)
- CSK (C-terminal Src kinase)
- PPP2R5E (protein phosphatase 2 regulatory subunit B'epsilon)
- PEX11A (peroxisomal biogenesis factor 11 alpha)
- DYNLT3 (dynein light chain Tctex-type 3)
- E2F2 (E2F transcription factor 2)
- TGFBR2 (transforming growth factor beta receptor 2)
- MLLT11 (MLLT11 transcription factor 7 cofactor)
- MAPKAPK5 (MAPK activated protein kinase 5)
- INPP4B (inositol polyphosphate-4-phosphatase type II B)
- SNAP25 (synaptosome associated protein 25)
- ABCC5 (ATP binding cassette subfamily C member 5)
- SUPV3L1 (Suv3 like RNA helicase)
- ABHD6 (abhydrolase domain containing 6, acylglycerol lipase)
- LPAR2 (lysophosphatidic acid receptor 2)
- CLPX (caseinolytic mitochondrial matrix peptidase chaperone subunit X)
- SKIC2 (SKI2 subunit of superkiller complex)
- PHKG2 (phosphorylase kinase catalytic subunit gamma 2)
- DRAP1 (DR1 associated protein 1)
- HEBP1 (heme binding protein 1)
- MTREX (Mtr4 exosome RNA helicase)
- AAR2 (AAR2 splicing factor)
- TIAM1 (TIAM Rac1 associated GEF 1)
- PIH1D1 (PIH1 domain containing 1)
- ST3GAL5 (ST3 beta-galactoside alpha-2,3-sialyltransferase 5)

Decreased expression (29):
- IARS2 (isoleucyl-tRNA synthetase 2, mitochondrial)
- YTHDF1 (YTH N6-methyladenosine RNA binding protein F1)
- ISOC1 (isochorismatase domain containing 1)
- TLCD3A (TLC domain containing 3A)
- KDM3A (lysine demethylase 3A)
- TARBP1 (tRNA guanosine 2 -O-methyltransferase TARBP1)
- C2CD5 (C2 calcium dependent domain containing 5)
- ST6GALNAC2 (ST6 N-acetylgalactosaminide alpha-2,6-sialyltransferase 2)
- CCNB1 (cyclin B1)
- VDAC1 (voltage dependent anion channel 1)
- PCCB (propionyl-CoA carboxylase subunit beta)
- COG2 (component of oligomeric golgi complex 2)
- ABL1 (ABL proto-oncogene 1, non-receptor tyrosine kinase)
- MTA1 (metastasis associated 1)
- HERPUD1 (homocysteine inducible ER protein with ubiquitin like domain 1)
- TIMM9 (translocase of inner mitochondrial membrane 9)
- SLC7A5 (solute carrier family 7 member 5)
- ITFG1 (integrin alpha FG-GAP repeat containing 1)
- BPHL (biphenyl hydrolase like)
- MAP7 (microtubule associated protein 7)
- ZW10 (zw10 kinetochore protein)
- TM9SF3 (transmembrane 9 superfamily member 3)
- HLA-DMA (major histocompatibility complex, class II, DM alpha)
- URGCP (upregulator of cell proliferation)
- ZMIZ1 (zinc finger MIZ-type containing 1)
- OXA1L (OXA1L mitochondrial inner membrane insertase)
- PRPF4 (pre-mRNA splicing tri-snRNP complex factor PRPF4)
- SNX11 (sorting nexin 11)
- HMG20B (high mobility group 20B)
